# Protien Close Translation Sires GSE76627 1

Organism: Homo sapiens
Source: Enrichr library RNAseq Automatic GEO Signatures Human
Set type: genes differentially expressed between conditions of a GEO RNA-seq study

Up-regulated or higher (250):
AASDHPPT, ABCB10, ABHD5, AC004980.10, AC007192.4, ADAMTS1, ADSS2, AIRIM, AMOT, ANKAR, ANKRD10, ANKRD18A, ANOS1, ANP32E, ARIH1, ATF3, BAALC, BACH1, BCL2L11, BCOR, BICD2, BMP6, BMP8B, BPNT2, BRMS1L,
C19orf12, CALM1, CAPRIN2, CBX3P9, CCT5P1, CDC42EP3, CDK15, CELF2, CH17-258A22.4, CHIC1, CNTNAP2, COBLL1, CRIM1, CROT, CSGALNACT2, CTC-359D24.3, CYP24A1, DCAF1, DDI2, DDX3X, DESI2, DIPK2A, DNAJC18, DNAJC6, DRG1,
DSC2, EDEM1, EFNA1, EGLN3, EIF1AX, EIF5, EIF5A2, ENTR1, FAM133B, FDX1, FHIP2A, FNBP1L, FOSL2, FOXA1, FRMD6, FSD1L, GAN, GAREM1, GAS1, GID4, GNG10, GNPNAT1, GPCPD1, GPR137B, GPRC5A,
GTF2H2B, GTF3C4, GTF3C6, GUCY1A1, H2BW2, H3-3A, HIPK3, HIVEP1, IGFBP5, JCAD, JPT1, KCTD10, KIF5A, KLF11, KLF3, KLHL15, KPNA1, LATS1, LATS2, LGALSL, LGR4, LMCD1, LRIG3, LRP2, LYN,
MAP2K4, MARCHF3, MAT2A, MERTK, MID1, MIGA1, MLLT10, MMP2, MRPL34, MT-ND2, MTCO1P12, MTF2, MTMR9, MYC, N4BP2, NAA25, NDRG1, NEK6, NEK7, NFYC, NOL4L, NOL8, NOP2, NT5C2, NT5DC3,
OVCA2, PARD6B, PATZ1, PDE4B, PDE4D, PGBD1, PHC1, PHC3, PIK3R1, PIK3R3, PLAUR, PNO1, PPM1A, PPP4R3A, PROSER1, PRTG, PTCH1, PTPN4, PTPRJ, PTRH2, RAB22A, RAB26, RAN, RBAK, RESF1,
RGMB, RHOXF2, RINT1, RNF11, RNF38, ROBO1, RORA, RP11-343C2.9, RP11-45M22.4, RP11-815J4.6, RPL9P7, RUNX1, RYK, S1PR1, SACK1B, SASS6, SATB2, SCD, SERBP1, SERPINE2, SETBP1, SFN, SGCB, SGMS2, SH3GLB1,
SHISA2, SHLD2, SKIDA1, SKIL, SLC23A2, SLC25A36, SLC5A6, SMAD3, SMG1P2, SMG1P3, SMG1P5, SMIM15, SNRPA, SPEN, SPOPL, SRSF6, STRN3, SUCLA2, SUMO1, SYNGR3, SYT16, TAF5, TAX1BP3, TBC1D4, TCF4,
TEAD1, TFAM, TGFBR2, TGFBRAP1, TIMP2, TMEM245, TMEM255A, TMX1, TNF, TNFAIP3, TRERF1, TRIM71, TRIT1, TSPYL2, TUB, TULP4, UBE2G1, UBE2R2, URB2, USP38, USP46, UTP25, VDAC1, VPS4B, WDR47,
WWC2, XPO4, YAP1, ZBTB18, ZCCHC2, ZDHHC20, ZDHHC7, ZFAND2A, ZFP82, ZFYVE9, ZIK1, ZMYND19, ZNF146, ZNF280B, ZNF30, ZNF473, ZNF521, ZNF593, ZNF639, ZNF709, ZNF711, ZNF776, ZNF800, ZNF850, ZSCAN12

Down-regulated or lower (250):
CFAP300 PRMT6 BFSP1 DNM1P47 CTB-50L17.10 H2AC21 GPAT2 LOC102724560 C22orf46P TCAF1P1 STYXL1 ABC7-42404400C24.1 GABPB2 C1QTNF6 CALCOCO1 RUSF1 A2M MEX3A NME1-NME2 SLFN5 PZP CHCHD6 WSCD1 ADCY3 FNDC10
PDAP1 PIGP BST2 FBXL16 SMIM10L2A EIF4EBP2 MORN4 CBX5 FAM90A25P MDC1 PPIP5K1 IQCH SDSL XKR5 FMNL3 MAP2K1 PPCDC COL4A3 C14orf132 SYNJ2BP TADA3 MYH16 RP11-159D12.5 H4C1 CARF
PTPA ARPC3 MAVS ZC3H13 SPA17 STAT5B OPTN METTL25B HDAC5 TMEM101 RP11-694I15.7 CEP250 NKAP ARPIN-AP3S2 PCK2 SERPINB1 TTC21A MSH5 MRPS33 KLHL22 R3HDM2 SPC24 LHFPL6 ZFP90 FGF12
SLC24A1 NHERF2 H6PD RP11-834C11.12 CFAP70 XXBAC-BPG32J3.22 MSRB2 KIF2C FAM131C DCAF16 FAHD2CP PPP6R1 PCYOX1L UBE3B NTNG2 TAF3 RP4-740C4.5 PTK2B HMGCL VPS16 AP3D1 ARSG AHNAK2 MSS51 CRACD
FANCD2 ARPIN ZNF837 UROS AKAP3 FBXW4 MTHFSD LSM14B HIRIP3 TSPAN11 GNL1 MTCL3 DNAJC13 GXYLT2 ELP6 HOMEZ STRADA CNBP DCP1B PRKN TMEM150C MAGED1 STOX1 TCHP ADAMTS8
FAM86B1 EID2B TIMELESS DNAH17 MORN1 SPTBN4 CUEDC2 CDK18 FAM86FP CEP41 KHDRBS1 INTS3 SAPCD1 UNC93B1 FCGBP UTP3 MAGEF1 PLOD1 AHCYL1 GNG4 ZNF862 ENTPD5 COMT GALNT6 PNMA2
TMEM132B SHMT1P1 COPS7A ABHD14B TCOF1 PYGO2 DFFA APCDD1 TTC12 CPS1 MSH5-SAPCD1 HOXB9 EZR LBH ACSF2 CYB5D2 AC004381.6 JRK LIN7B SLC12A1 SMARCA4 NLRX1 APOLD1 C6orf89 CLGN
CBY1 CCDC71 OTUD7B PAQR8 FBXL9P USP40 LYRM9 IFT27 GNAO1 CEP164 HRK ACSL6 ORAI3 MRPL44 DIAPH1 TMEM232 MAP2 PGLS HAUS4 TMEM187 CKMT1B LMLN RFXANK KATNAL2 SFRP5
NLGN3 C4A ADAMTS13 ATPSCKMT CCDC22 PIH1D1 FAHD1 FAM90A11 LETMD1 PIGV KDM4D TMEM121B ALDH6A1 UBXN1 BCL2L13 TCAF1 LRRIQ1 BRME1 GLI4 ZER1 SMUG1 COQ5 ZNF76 ALDH5A1 KANK2
ZNF839 MIPEP ST3GAL3 RP11-343C2.11 UNC5A AMY2B FBF1 IGHVII-30-43 CHTF8 UBL7 RPAP1 DSN1 STRCP1 CEACAM1 ADRA2C JADE2 MAP1B MMP14 MMAB FOXN3 ACIN1 METAP1D HSPBP1 LRRC37A17P STK40

Study: GSE76627
